Organism: Homo sapiens
Source: Enrichr library LINCS L1000 Chem Pert
Set type: genes differentially expressed after treatment with a drug or compound
Resource: https://clue.io/

Up-regulated or higher (136):
- HOOK2 (hook microtubule tethering protein 2)
- SARAF (store-operated calcium entry associated regulatory factor)
- CAPN3 (calpain 3)
- N4BP2L2 (NEDD4 binding protein 2 like 2)
- FHL1 (four and a half LIM domains 1)
- NPC2 (NPC intracellular cholesterol transporter 2)
- MAGEA6 (MAGE family member A6)
- SERPINF1 (serpin family F member 1)
- HSPH1 (heat shock protein family H (Hsp110) member 1)
- SLPI (secretory leukocyte peptidase inhibitor)
- MAP1LC3B (microtubule associated protein 1 light chain 3 beta)
- MAGED2 (MAGE family member D2)
- GSDMB (gasdermin B)
- PROS1 (protein S)
- PHYH (phytanoyl-CoA 2-hydroxylase)
- AGR2 (anterior gradient 2, protein disulphide isomerase family member)
- SLC46A3 (solute carrier family 46 member 3)
- HSD17B11 (hydroxysteroid 17-beta dehydrogenase 11)
- TRIM2 (tripartite motif containing 2)
- FOXO4 (forkhead box O4)
- CFTR (CF transmembrane conductance regulator)
- MTUS1 (microtubule associated scaffold protein 1)
- MATN2 (matrilin 2)
- TPP1 (tripeptidyl peptidase 1)
- ARMCX1 (armadillo repeat containing X-linked 1)
- IGBP1 (immunoglobulin binding protein 1)
- RUBCNL (rubicon like autophagy enhancer)
- PROM1 (prominin 1)
- BPTF (bromodomain PHD finger transcription factor)
- ATP9A (ATPase phospholipid transporting 9A)
- ERBB2 (erb-b2 receptor tyrosine kinase 2)
- WIF1 (Wnt inhibitory factor 1)
- BDH2 (3-hydroxybutyrate dehydrogenase 2)
- ARID4B (AT-rich interaction domain 4B)
- KLHL24 (kelch like family member 24)
- OBSL1 (obscurin like cytoskeletal adaptor 1)
- CRYAB (crystallin alpha B)
- KRT14 (keratin 14)
- TBC1D8B (TBC1 domain family member 8B)
- OGDHL (oxoglutarate dehydrogenase L)
- ACSF2 (acyl-CoA synthetase family member 2)
- PIK3R1 (phosphoinositide-3-kinase regulatory subunit 1)
- CLU (clusterin)
- GPX3 (glutathione peroxidase 3)
- SCPEP1 (serine carboxypeptidase 1)
- IGFBP7 (insulin like growth factor binding protein 7)
- RARRES1 (retinoic acid receptor responder 1)
- CDH1 (cadherin 1)
- FGF13 (fibroblast growth factor 13)
- ZMYM2 (zinc finger MYM-type containing 2)
- USP6NL (USP6 N-terminal like)
- NOTCH1 (notch receptor 1)
- ABCA1 (ATP binding cassette subfamily A member 1)
- ERBB3 (erb-b2 receptor tyrosine kinase 3)
- TARP (TCR gamma alternate reading frame protein)
- GPR137B (G protein-coupled receptor 137B)
- SYNE2 (spectrin repeat containing nuclear envelope protein 2)
- QPRT (quinolinate phosphoribosyltransferase)
- CCNG1 (cyclin G1)
- SERINC5 (serine incorporator 5)
- ALCAM (activated leukocyte cell adhesion molecule)
- PRAF2 (PRA1 domain family member 2)
- PLEKHB1 (pleckstrin homology domain containing B1)
- MYLK (myosin light chain kinase)
- AUTS2 (activator of transcription and developmental regulator AUTS2)
- TOB1 (transducer of ERBB2, 1)
- DECR1 (2,4-dienoyl-CoA reductase 1)
- PTOV1 (PTOV1 extended AT-hook containing adaptor protein)
- HLA-DQA1 (major histocompatibility complex, class II, DQ alpha 1)
- GGPS1 (geranylgeranyl diphosphate synthase 1)
- APOD (apolipoprotein D)
- ANPEP (alanyl aminopeptidase, membrane)
- TSPYL5 (TSPY like 5)
- PDZK1 (PDZ domain containing 1)
- MFAP5 (microfibril associated protein 5)
- NUPR1 (nuclear protein 1, transcriptional regulator)
- ST6GAL1 (ST6 beta-galactoside alpha-2,6-sialyltransferase 1)
- TSPAN8 (tetraspanin 8)
- DNAJB6 (DnaJ heat shock protein family (Hsp40) member B6)
- PTPRK (protein tyrosine phosphatase receptor type K)
- GSN (gelsolin)
- ALDH7A1 (aldehyde dehydrogenase 7 family member A1)
- GPNMB (glycoprotein nmb)
- SELENBP1 (selenium binding protein 1)
- ENTPD4 (ectonucleoside triphosphate diphosphohydrolase 4)
- CTSH (cathepsin H)
- WIPI1 (WD repeat domain, phosphoinositide interacting 1)
- PERP (p53 apoptosis effector related to PMP22)
- GRAMD2B (GRAM domain containing 2B)
- ZCCHC14 (zinc finger CCHC-type containing 14)
- ENPP2 (ectonucleotide pyrophosphatase/phosphodiesterase 2)
- RAB13 (RAB13, member RAS oncogene family)
- TTC3 (tetratricopeptide repeat domain 3)
- SORL1 (sortilin related receptor 1)
- BRD8 (bromodomain containing 8)
- CERS6 (ceramide synthase 6)
- BNIP3L (BCL2 interacting protein 3 like)
- TNS1 (tensin 1)
- H2BC5 (H2B clustered histone 5)
- ST6GALNAC2 (ST6 N-acetylgalactosaminide alpha-2,6-sialyltransferase 2)
- PBXIP1 (PBX homeobox interacting protein 1)
- BCAM (basal cell adhesion molecule (Lutheran blood group))
- ZNF91 (zinc finger protein 91)
- DEFB1 (defensin beta 1)
- TIMP1 (TIMP metallopeptidase inhibitor 1)
- RAB17 (RAB17, member RAS oncogene family)
- NR3C2 (nuclear receptor subfamily 3 group C member 2)
- YPEL5 (yippee like 5)
- FGFR3 (fibroblast growth factor receptor 3)
- SH3BGRL (SH3 domain binding glutamate rich protein like)
- COL14A1 (collagen type XIV alpha 1 chain)
- ST13 (ST13 Hsp70 interacting protein)
- FCGBP (Fc gamma binding protein)
- BAZ2B (bromodomain adjacent to zinc finger domain 2B)
- MKRN1 (makorin ring finger protein 1)
- HSPB1 (heat shock protein family B (small) member 1)
- PTGDS (prostaglandin D2 synthase)
- FGFR2 (fibroblast growth factor receptor 2)
- SEMA3C (semaphorin 3C)
- PSMB8 (proteasome 20S subunit beta 8)
- GABRE (gamma-aminobutyric acid type A receptor subunit epsilon)
- ENGASE (endo-beta-N-acetylglucosaminidase)
- AFF1 (ALF transcription elongation factor 1)
- ALDH1A1 (aldehyde dehydrogenase 1 family member A1)
- WFDC2 (WAP four-disulfide core domain 2)
- TSPYL2 (TSPY like 2)
- SNHG14 (small nucleolar RNA host gene 14)
- SLC2A10 (solute carrier family 2 member 10)
- FXR1 (FMR1 autosomal homolog 1)
- SOX4 (SRY-box transcription factor 4)
- SELENOP (selenoprotein P)
- TSC22D3 (TSC22 domain family member 3)
- LPAR6 (lysophosphatidic acid receptor 6)
- FTH1 (ferritin heavy chain 1)
- SORBS3 (sorbin and SH3 domain containing 3)
- F13A1 (coagulation factor XIII A chain)

Down-regulated or lower (105):
- ABHD5 (abhydrolase domain containing 5, lysophosphatidic acid acyltransferase)
- AK4 (adenylate kinase 4)
- AKR1B10 (aldo-keto reductase family 1 member B10)
- AREG (amphiregulin)
- BOP1 (BOP1 ribosomal biogenesis factor)
- BTG3 (BTG anti-proliferation factor 3)
- CCDC85B (coiled-coil domain containing 85B)
- CDC25A (cell division cycle 25A)
- CDC6 (cell division cycle 6)
- CDCA4 (cell division cycle associated 4)
- CDK1 (cyclin dependent kinase 1)
- CRIP2 (cysteine rich protein 2)
- CXCL8 (C-X-C motif chemokine ligand 8)
- CXCR4 (C-X-C motif chemokine receptor 4)
- DDX21 (DExD-box helicase 21)
- DESI1 (desumoylating isopeptidase 1)
- DHFR (dihydrofolate reductase)
- DNAJC9 (DnaJ heat shock protein family (Hsp40) member C9)
- DTL (denticleless E3 ubiquitin protein ligase adapter)
- DUOX2 (dual oxidase 2)
- DUSP4 (dual specificity phosphatase 4)
- DUSP5 (dual specificity phosphatase 5)
- DUSP6 (dual specificity phosphatase 6)
- DUSP7 (dual specificity phosphatase 7)
- EIF1AX (eukaryotic translation initiation factor 1A X-linked)
- EIF4EBP1 (eukaryotic translation initiation factor 4E binding protein 1)
- ELOVL6 (ELOVL fatty acid elongase 6)
- EMG1 (EMG1 N1-specific pseudouridine methyltransferase)
- EMP1 (epithelial membrane protein 1)
- EREG (epiregulin)
- F12 (coagulation factor XII)
- FABP5 (fatty acid binding protein 5)
- FABP7 (fatty acid binding protein 7)
- FCN1 (ficolin 1)
- FEN1 (flap structure-specific endonuclease 1)
- FKBP10 (FKBP prolyl isomerase 10)
- FOSL1 (FOS like 1, AP-1 transcription factor subunit)
- GART (phosphoribosylglycinamide formyltransferase, phosphoribosylglycinamide synthetase, phosphoribosylaminoimidazole synthetase)
- GINS2 (GINS complex subunit 2)
- HLA-DQA1 (major histocompatibility complex, class II, DQ alpha 1)
- HLA-DQB1 (major histocompatibility complex, class II, DQ beta 1)
- ID1 (inhibitor of DNA binding 1)
- IER3 (immediate early response 3)
- IFRD2 (interferon related developmental regulator 2)
- IGFBP2 (insulin like growth factor binding protein 2)
- KLF4 (KLF transcription factor 4)
- LOC388796
- LOXL1 (lysyl oxidase like 1)
- MCL1 (MCL1 apoptosis regulator, BCL2 family member)
- MCM4 (minichromosome maintenance complex component 4)
- MCM6 (minichromosome maintenance complex component 6)
- MRPL12 (mitochondrial ribosomal protein L12)
- MRPL20 (mitochondrial ribosomal protein L20)
- MRPL3 (mitochondrial ribosomal protein L3)
- MRPL35 (mitochondrial ribosomal protein L35)
- MRPS16 (mitochondrial ribosomal protein S16)
- MRTO4 (MRT4 homolog, ribosome maturation factor)
- MSH6 (mutS homolog 6)
- MTHFD1 (methylenetetrahydrofolate dehydrogenase, cyclohydrolase and formyltetrahydrofolate synthetase 1)
- MYC (MYC proto-oncogene, bHLH transcription factor)
- NETO2 (neuropilin and tolloid like 2)
- NME1 (NME/NM23 nucleoside diphosphate kinase 1)
- NOLC1 (nucleolar and coiled-body phosphoprotein 1)
- NOP16 (NOP16 nucleolar protein)
- NPM3 (nucleophosmin/nucleoplasmin 3)
- NUP210 (nucleoporin 210)
- NXT1 (nuclear transport factor 2 like export factor 1)
- ODC1 (ornithine decarboxylase 1)
- PAICS (phosphoribosylaminoimidazole carboxylase and phosphoribosylaminoimidazolesuccinocarboxamide synthase)
- PNO1 (partner of NOB1 homolog)
- POLR2L (RNA polymerase II, I and III subunit L)
- POLR3K (RNA polymerase III subunit K)
- PPAT (phosphoribosyl pyrophosphate amidotransferase)
- PPIF (peptidylprolyl isomerase F)
- PPRC1 (PPARG related coactivator 1)
- PTGS1 (prostaglandin-endoperoxide synthase 1)
- PTGS2 (prostaglandin-endoperoxide synthase 2)
- PUS7 (pseudouridine synthase 7)
- RCL1 (RNA terminal phosphate cyclase like 1)
- RFC3 (replication factor C subunit 3)
- RFC5 (replication factor C subunit 5)
- RGS2 (regulator of G protein signaling 2)
- RPIA (ribose 5-phosphate isomerase A)
- RRM2 (ribonucleotide reductase regulatory subunit M2)
- SCGB2A2 (secretoglobin family 2A member 2)
- SEH1L (SEH1 like nucleoporin)
- SLC16A3 (solute carrier family 16 member 3)
- SRGN (serglycin)
- SRM (spermidine synthase)
- SRSF7 (serine and arginine rich splicing factor 7)
- TFAM (transcription factor A, mitochondrial)
- TFPI2 (tissue factor pathway inhibitor 2)
- TIMM8B (translocase of inner mitochondrial membrane 8 homolog B)
- TIPIN (TIMELESS interacting protein)
- TMEM109 (transmembrane protein 109)
- TMEM158 (transmembrane protein 158)
- TMPO (thymopoietin)
- TOP2A (DNA topoisomerase II alpha)
- TOPBP1 (DNA topoisomerase II binding protein 1)
- TOR3A (torsin family 3 member A)
- TSR1 (TSR1 ribosome maturation factor)
- TXNDC9 (thioredoxin domain containing 9)
- UBE2C (ubiquitin conjugating enzyme E2 C)
- UPP1 (uridine phosphorylase 1)
- ZWINT (ZW10 interacting kinetochore protein)

Set: LJP005 HT29 24H-NVP-AUY922-3.33
